MGS408 Human rhabdomyosarcoma cells ectopic expression DUX4 v control GSE45854
Homo sapiens, Enrichr library SysMyo Muscle Gene Sets

Study: GSE45854
Set type: genes differentially expressed in disease samples or models against controls
Resource: http://sys-myo.rhcloud.com/

Down-regulated or lower (172):
AKAP12, ALG2, AMMECR1L, AMOTL2, ARPC5L, ARRDC4, ASNS, ATF3, ATG101, BHLHE40, BRD2, BRF2, CARS1, CCN1, CCNL1, CD55, CDKN2AIP, CEBPG, CFAP69, CGRRF1, CHIC2, CREBRF, CRIM1-DT, CRTC2, CSRNP1,
CTD-2587H24.5, CTTNBP2NL, CWC22, CXCL1, CXCL2, CXCL3, DDIT3, DNAJC27, DUSP1, DUSP16, DUSP5, DUSP8, E2F7, EAF1, ERRFI1, ESF1, ETS1, F3, FAM24B, FEM1C, FHL3, FILIP1L, FJX1, FOSL1, FOSL2,
GADD45A, GADD45B, GAL, GARS1, GAS2L3, GEM, GMEB2, GORAB, GPRC5A, HBEGF, HERPUD1, HOXA9, HSPB8, IL11, ILKAP, IMPA1, ING1, ING2, INHBE, INPP1, JMJD6, JUN, KDM7A, KHDC4, KITLG,
KLF10, KLF5, KLHL15, KRTAP2-3, LATS2, LGALSL, LIF, LURAP1L, MAFF, MAFG, MARS1, MB21D2, MORC3, MXD1, MYL12A, NEXN, NFIL3, NFKBIA, NOCT, NR4A2, NRAV, NRG1, NUAK2, NUP58, OTUD1,
PDRG1, PIM1, PLEKHF1, POLR3F, PPP1R15A, PPP1R18, PPP3CC, PPRC1, PPTC7, PRKAB2, PTHLH, RASSF1, RCAN1, RELB, REV3L, RGS20, RIOK3, RIPK2, RND3, RNF25, RP1-292L20.3, RP11-489E7.4, RP11-533E19.7, RP9P, RRAS2,
RSRC2, SERPINE1, SESN2, SH3RF1, SLC30A1, SLC3A2, SLC7A11, SLC7A5, SMG5, SNAPC1, SNHG15, SNHG17, SOCS2, SPATA2, SPTLC1, THAP1, TIPARP, TMBIM1, TNFAIP3, TNFRSF10B, TRIB1, TRIB3, TUFT1, TXNIP, UBAP1,
ULBP2, UPP1, USP30, USP53, VEGFC, WDR73, WHAMM, YRDC, ZBTB2, ZBTB21, ZBTB34, ZFAND2A, ZFP36, ZNF16, ZNF211, ZNF26, ZNF266, ZNF267, ZNF34, ZNF432, ZNF473, ZNF697
